Organism: Homo sapiens
Source: Enrichr library LINCS L1000 Chem Pert Consensus Sigs
Set type: genes differentially expressed after treatment with a drug or compound
Resource: https://maayanlab.cloud/sigcom-lincs/#/Download

Up-regulated or higher (249):
JUP, NUTF2, DCLK1, MUC5B, SLIT2, DBI, REEP1, SLIT3, MFAP5, AZGP1, EGR2, ATP5ME, FLG, MAB21L2, APOD, PTCH1, BACH2, AHNAK2, KRT15, C1S, GOLM1, LGALS4, PLCB4, TFF1, FABP4,
COL3A1, DES, SLC26A3, RWDD1, RBM47, TGFBR3, SPARCL1, AKR1C2, GSDME, GLB1L2, PCK1, HNRNPA3, REV3L, LAMC1, STK39, CTSH, LAMB1, GPX2, WWTR1, CALD1, ZIC1, MAB21L1, CNN1, NFATC3, OLFM4,
MAPK13, IGFBP4, FOXN3, NSD2, DPYSL2, CDC20, MAOA, ACKR1, INAVA, HMGB2, TFF3, SPINK5, FABP1, COL1A2, CSTA, TTC39A, PEG10, PTP4A3, CTSG, MBP, AKR1B10, SPINK1, PNMA1, CPE, MALL,
S100P, MPPED2, DKK1, CYTL1, KRT1, DPYSL3, EFNB2, TSPAN7, CAV1, RASL12, TPSAB1, RBM26, ADO, CD320, RCAN1, DLK1, KLF5, MARCKS, SERPINB5, TGFA, AOC3, NMU, ATP1B3, CDC45, SLC26A2,
CRYBG1, CBX1, COL6A3, ETS1, AKR1C1, CDH1, G0S2, SORBS1, CCNF, CEBPA, FZD7, ZFP36L1, VWF, MXRA5, JAG2, ACTA2, CHRDL1, GCNT3, CRABP1, SRPX, LGR4, ANPEP, ABCA1, CEACAM1, CDH17,
DDR2, PDCD4, MTCL1, DLC1, DHFR, CAVIN1, GNAI1, ITM2A, KANK1, BCHE, ACTG2, RUFY3, PTGIS, HSD17B2, TMSB15A, HEBP2, CCNB1, PEG3, AUTS2, CTSZ, DBF4, COL6A2, MYB, MYO5C, OGN,
VIL1, AGR2, TYRP1, MYH11, FMO2, FST, HMGCS2, LSM5, CASP2, GABRE, NRN1, MAGED1, COL15A1, SCML1, FHL1, ANP32E, FBLN1, HPGD, ELN, GALNT12, PLN, SMARCA1, CLTB, MID1, CKB,
IRS1, TGFBR2, PTGDS, CFD, ST18, SKP2, MATN2, DSP, COL6A1, PMEL, HMGCS1, AFP, CDKN1B, AOC1, PLA2G2A, ENPP2, SI, NECTIN3, PLPP3, RAMP3, KBTBD11, TSPAN8, FCGBP, AKR1C3, SPRY1,
FBLN2, KLK10, EIF1AY, KLK11, COL14A1, TIMP3, MEP1A, HACD1, DPT, LHFPL6, LPP, PDE9A, ZFHX4, MFAP4, RAB25, MYOF, IFRD2, PPARG, CRYBG3, MYO1D, FSTL1, PLAC8, SCNN1A, S100A14, ALDH1A2,
NEK2, IGF1, LEF1, ADRA2A, AMIGO2, DAAM1, EPB41L4B, SETBP1, CST7, HNRNPL, ITIH5, CD36, PLOD2, ISOC1, AP5M1, MAF, PCOLCE2, LPAR1, SYNM, CEACAM5, ADIPOQ, SERINC5, NYNRIN, KRT20

Down-regulated or lower (243):
ACLY, ADIPOR2, AHNAK, AIM2, AMPD2, ANO3, APOC1, AQP9, ARF3, ARHGAP15, ARPP19, ARPP21, ATF3, ATG101, ATP2B1, ATP6AP1, ATP6V1B2, ATP6V1C1, BCL2A1, BEX1, BIN2, BIRC3, BST2, C4BPA, CACNB3,
CACNG3, CADM1, CAMKK2, CASP1, CASP4, CCK, CCR1, CCR2, CCR5, CD163, CD300A, CD4, CD52, CD53, CD55, CD59, CD86, CDC37L1, CDK6, CEBPB, CHN1, CLU, COL4A5, COX7A2L, CPB1,
CREM, CRIP2, CSRP1, CTSC, CTSS, CXCL10, CXCL11, CXCL6, CYBC1, CYTIP, DAPK1, DAZAP2, DCXR, DDA1, DDIT4, DNAJA3, DNAJB1, DNAJB9, DOCK4, DUSP3, ENC1, ETNPPL, EVI2A, EXOSC4, FASN,
FBP1, FCGR2C, FCGR3B, FKBP1A, FLRT3, FLT3, FMO3, FOXG1, FRY, FSD1, FXYD2, FYB1, GATM, GCC2, GDI2, GGA3, GLIPR1, GLUL, GOLT1B, GPR137B, GPR171, GPRC5A, GRB7, GZMB, HCK,
HEY1, HMOX1, HOXB2, HSPA6, HSPH1, HTATIP2, IDS, IFI30, IFNAR2, IKZF1, IL2RB, IL32, IL33R, IL7R, INHBA, INSIG1, IRAK3, ISG20, ITK, JUND, KCNAB2, KMO, KRT17, KRT18, KRT7,
LCP2, LDOC1, LLGL2, LRIF1, LTA4H, LYPD1, M6PR, MAFB, MBOAT7, MCL1, MCOLN1, MCTP1, MEX3D, MMP11, MMP7, MS4A6A, MT1E, MT1F, MT1G, MT1H, MT1HL1, MT1X, MYO5A, NCDN, NCKAP1L,
NHERF1, NMD3, NNMT, NOSIP, NOTCH2, NOX4, NPL, NPY1R, NRGN, NRIP1, NRIP3, NUP85, OLFM1, OXR1, P2RX5, PAK1, PCSK1, PDE2A, PDZD2, PF4, PFKFB3, PGGHG, PHLDA1, PIK3IP1, PITPNC1,
PLAUR, PLCB1, PLD3, PLSCR3, PMM1, PPBP, PPP1R15A, PRKACB, PSAP, PTP4A1, RAB31, RAD23B, RAP1GAP2, RASGRP1, RGS10, RGS4, RHOB, RHOC, RIPOR2, RNF167, RPL10, SAT1, SDC4, SDS, SELL,
SERHL2, SERPINA1, SERPINA3, SEZ6L2, SFTPD, SLC15A2, SLC17A3, SLC1A1, SLC2A3, SLC38A2, SLFN12, SLIT1, SNX10, SOD2, SRPK2, STC1, STUB1, STX1A, TACSTD2, TBXA2R, TCIM, TCIRG1, TFPI, THBS1, THEMIS2,
TLR2, TMEM230, TNFAIP1, TPP1, TRAM1, TREM1, TSC22D1, TSPAN31, TXNDC9, UGT2B28, VPS13C, WBP2, WDR45B, WIF1, WIPI1, ZNF277, ZNF365, ZYX

Gene list: Larixinic-Acid
